Organism: Mus musculus
Source: Enrichr library Disease Perturbations from GEO
Set type: genes differentially expressed in disease samples or models against controls
Resource: http://www.ncbi.nlm.nih.gov/geo/

Up-regulated or higher (272):
Actn4, Adam9, Adipor2, Adm, Ahnak, Aimp2, Ak4, Aldoa, Amotl2, Anxa2, Apln, Arhgdia, Armcx1, Arpc2, Asah1, Atf4, Atp11b, BC094435, Bcar1, Bgn, Bhlhe40, Bnip3, Bnip3l, Bsg, Btg1,
Calu, Cav1, Cbfb, Ccn2, Ccnd2, Ccng2, Ccni, Cdc42ep3, Cdkn1a, Cnot7, Col12a1, Col5a1, Col6a3, Cope, Cryab, Csde1, Ddit3, Ddit4, Dhrs7, Dipk2a, Dnajb1, Dnajb4, Dnajc5, Dstn, Dusp1,
Eef2, Egln1, Egln3, Eid1, Eif1b, Eif3c, Eif4ebp1, Eif5, Eno1b, Ero1a, Errfi1, F3, Fabp5, Fam117b, Fam162a, Fam91a1, Fau, Fbln2, Fem1b, Fermt2, Fn1, Frmd6, Fstl1, Galk1, Gapdh,
Gas5, Get3, Gjb2, Gm10335, Gm16374, GM3601, Gm4076, Gm5643, Gm9790, Gng11, Gopc, Gpi1, Gpr15lg, Grhpr, Gtf2e2, Gys1, H19, H2-K1, Hbegf, Hikeshi, Hilpda, Hk1, Hk2, Hmgcs1, Hnrnpf,
Hsp90aa1, Hsp90b1, Hspa5, Idi1, Ier3, Ifi202b, Ifi205, Inhba, Insig2, Iqgap1, Itgav, Jmjd6, Jun, Kctd10, Kctd11, Kctd9, Kdm3a, Klf6, Krt19, Ldha, Lgals3, Lims2, Llgl1, LOC100503055, Lonp1,
Lox, Lrrfip1, Lum, Maff, Map2k1, Mapk6, Mboat2, Me2, Mgarp, Mgp, Mif, Msmo1, Mt1, Mt2, Mxi1, Nampt, Nap1l4, Nars1, Nckap1, Ndfip1, Ndrg1, Ndrg2, Ndufv3, Niban2, Noct,
Npm1, Nsdhl, Ostf1, P4ha1, P4ha2, P4hb, Pafah1b3, Paip2, Palld, Pdk1, Pfkfb3, Pfkl, Pfkp, Pgam1, Pgk1, Pgm2, Pgp, Pgrmc1, Phf10, Picalm, Pkm, Plekha2, Plin2, Plod1, Plod2,
Pnrc1, Postn, Ppme1, Ppp1cc, Prelid1, Prrx1, Psmd8, Pgf, Ptgs2, Ptrh1, Pvr, Pygl, Rab6a, Rassf1, Rbm3, Rcor2, Rgcc, Rhob, Rhoq, Ripk3, Rnd3, Rnf126, Rnf19a, Rnf6, Rnft1,
Rora, Rpl11, Rpl17-ps10, Rpl23, Rpl35a, Rpl36a, Rps17, Rps21, Rps6-ps4, Rsu1, Ruvbl2, Sap18b, Sap30, Sars1, Scd2, Scpep1, Sdc4, Serpinb6a, Serpine1, Sertad1, Sf3b1, Sgk1, Sigmar1, Slc16a1, Slc16a3,
Slc2a1, Slc2a3, Slc41a2, Smad7, Soat1, Acat2, Spcs3, Spg21, Sptan1, Sqle, Sqstm1, Srsf5, Stc2, Sun1, Tagln, Tbl2, Tcf25, Tcl1b3, Tes, Timp3, Tiparp, Tmem45a, Tmem63a, Tnks2, Tpd52,
Tpi1, Tpm2, Tpt1, Tspan9, Tuba1b, Tubb5, Ube2z, Ubr5, Ugcg, Ugdh, Ugp2, Vcl, Vdac1, Vdac2, Vegfa, Vhl, Vldlr, Wsb1, Xpnpep1, Ywhah, Zdhhc12, Zfp526

Down-regulated or lower (328):
Atp5pd, Prdx2, Ctps1, LOC100505088, Vcp, Rps27a, Myl12a, Rps29, Ei24, Cct2, Psmb2, Sephs2, Rplp0, Tuba1a, Timm17a, Uba1, Sec23a, Mcfd2, Fth1, Polr2g, Morf4l1-ps1, Ptma, Sh3bgrl3, Eef1b2, Mtap,
Cd24a, S100a11, Thy1, Ppm1g, Dhx15, Sar1a, Apex1, Elavl1, Tomm5, Cdc20, Acta2, Rps8, Tra2b, Ppp1ca, Elp5, Rpl28, Ybx3, C1qbp, Vkorc1, Phlda3, Rpl18, Ppp4c, Hmgn1, Emp3, Nme1,
Rpl12, Timm23, Bud31, Eef1e1, Rpl31-ps12, Ppic, LOC100504949, Serpinh1, Sdc1, Gpx4, Rpl3, Akap12, Rps15a, Rtraf, Srm, Psmc5, Nme2, Eef1a1, Slc35b1, Rps11, Gm10709, Ssu72, Morf4l2, Hint1, Ccl7,
Polr2l, Atp5mc3, Rpl17-ps9, Pls3, Mmp14, Atp1b3, Anp32b, Gsto1, Acta1, Ccn1, Vps28, Rpl7, Cox7a2, Ppia, Hsph1, Mrpl30, LOC100044627, Gm5805, Atp5mf, H2ac23, Alyref, Pnp, Tma7, 1810009A15Rik, Rpl41,
Rpn1, Rpl36al, Tm4sf1, Dynlt1a, Psmb7, Ampd2, Rpl24, Sumo2, Psmd6, Dusp6, Csf1, Tmed2, Oaz1, Rplp1, Mat2a, Laptm4a, S100a6, Gabarap, Myl9, Ywhaq, Ifitm3, Hspa8, Selenof, Phgdh, Eef1g,
Arl1, Manf, Uqcrb, Arpc4, Shisa5, Lgals1, Gps1, Actb, Rps28, Id1, Dad1, Nhp2, Tmsb4x, Rrm2, Tmem126a, Rplp2, Hspd1, Atp6v0c, Plk2, Rpl8, Nop10, Psma2, Slc25a5, Col1a2, Ostc,
Cnn3, Sec13, Slc25a3, S100a4, Psmc2, Eif3f, Gm6788, Rps7, Cyc1, Cst3, Tnfrsf12a, Set, Rps16-ps2, Pabpc1, Rnase4, Nutf2-ps1, Cd9, Iscu, Ifitm2, Timp1, Gm10269, Bex3, Snu13, Eif4a3, Mdh2,
H2az1, Erh, Loxl1, Amd1, Fh1, Psmd14, Tsc22d1, Rpl34, Rpl35, Esd, Rps20, Rhoa, Rps23, Pfn1, Atp5mj, Actg1, Ftl1, Snx17, Rbbp4, Fen1, Eif3d, Cct3, Pcolce, Rps6-ps2, Gm19579,
Rab5if, Polr2i, Thbs2, Srp14, Kdelr2, LOC100503721, Rps4l, Prdx1, Akr1a1, Cnih4, Atp5pf, Cct6a, Psma5, Atp5mk, Rheb, Ppa1, Impdh2, Ran, Phf5a, Rpl15, Eif3g, Rps27l, Eif4a1, LOC630855, Bccip,
Septin9, Fkbp1a, Gng10, Naa38, Gm12191, Cox6a1, Cdh11, Rpl9, Tbrg1, Gm13430, Rpl27, Atp5f1d, Myl6, Gm10221, Ly6a, Gpx1, Rbbp7, Gnl3, Csnk2b, Txn1, Gm12508, LOC100048552, Gm8225, Lamtor3, Rab8a,
Crip2, Spp1, Btf3, Rrm1, Ssr1, Ctsd, Dynll1, Cox5a, Pdia3, Arl6ip1, Emp1, Ccn4, Id3, Gm10268, Rrs1, Birc5, Gm16409, Eif5a, Gstp1, Hmgb1, Eif3i, Ap2m1, Snrpg, Cdk1, Odc1,
Kpna2, Rps15, Ptges3, Cdk2ap1, Hmgn2-ps1, Cox6b1, Ranbp1, Rpl37rt, Tomm20, Rps26, Psma4, Rps14, Prmt1, Arhgap1, Slc20a1, Rpl10, Vdac3, Cks1b, Eif4g2, Serpinf1, Csrp1, Psenen, Rps5, Tgfb3, Chchd2,
Calm2, Rps10, Lrrc59, Rps2, Calr, Rps27rt, Snrpd2, Cycs, Rpl6, Mybbp1a, Cse1l, Prrx2, Naa20, Rpa1, GM19420, Rpl37a, Gm12481, Pcna, Clic1, Uba52, Hnrnpab, Mak16, Ndufb8, Gm2710, Timm10,
Cacybp, Cxcl14, Actg2

Gene list: Hypoxia C0242184 mouse GSE3195 sample 70
Study: GSE3195
